Organism: Homo sapiens
Source: Harmonizome dataset NIBR DRUG-seq U2OS MoA Box Gene Expression Profiles
Set type: drug perturbation
Association: gene-drug perturbation associations by differential expression of gene following drug perturbation
Measurement: gene expression by RNA-seq

Decreased expression (3):
- TMEM50A (transmembrane protein 50A)
- ABI2 (abl interactor 2)
- MEN1 (menin 1)

Gene list: AE-19-XO96_10uM
Dose=10uM, Nlrp3-IN-5 (Novartis, 10195003)
Link: https://pubchem.ncbi.nlm.nih.gov/compound/10195003
